Organism: Homo sapiens
Source: Harmonizome dataset NIBR DRUG-seq U2OS MoA Box Gene Expression Profiles
Set type: drug perturbation
Association: gene-drug perturbation associations by differential expression of gene following drug perturbation
Measurement: gene expression by RNA-seq

Increased expression (11):
APRT, FAU, POP5, TRPV3, PSMB6, GAPDH, RPL37A, SERPINA6, ROMO1, BUD31, SNRPB

Decreased expression (6):
HNRNPD, SOX4, SAMD4B, EEF1A1, MCM3, SMIM12

Set: AF-13-LM61_0.01uM
Dose=0.01uM, Cyproheptadine, Histamine H1 Receptor Antagonists;5-HT2B Antagonists targeting HRH1, HTR2B (Novartis, 2913)
Link: https://pubchem.ncbi.nlm.nih.gov/compound/2913
